Organism: Homo sapiens
Source: Enrichr library LINCS L1000 Chem Pert
Set type: genes differentially expressed after treatment with a drug or compound
Resource: https://clue.io/

Up-regulated or higher (107):
- UBQLN2 (ubiquilin 2)
- TP53 (tumor protein p53)
- FUBP1 (far upstream element binding protein 1)
- ABHD5 (abhydrolase domain containing 5, lysophosphatidic acid acyltransferase)
- ATP2A3 (ATPase sarcoplasmic/endoplasmic reticulum Ca2+ transporting 3)
- ADSL (adenylosuccinate lyase)
- AKAP13 (A-kinase anchoring protein 13)
- PAIP1 (poly(A) binding protein interacting protein 1)
- P4HA2 (prolyl 4-hydroxylase subunit alpha 2)
- COLQ (collagen like tail subunit of asymmetric acetylcholinesterase)
- CROCC (ciliary rootlet coiled-coil, rootletin)
- CGGBP1 (CGG triplet repeat binding protein 1)
- CD8B (CD8 subunit beta)
- ELK4 (ETS transcription factor ELK4)
- CDC40 (cell division cycle 40)
- HTR5A (5-hydroxytryptamine receptor 5A)
- ANKMY1 (ankyrin repeat and MYND domain containing 1)
- ZNF443 (zinc finger protein 443)
- SLC27A3 (solute carrier family 27 member 3)
- AASS (aminoadipate-semialdehyde synthase)
- GABRP (gamma-aminobutyric acid type A receptor subunit pi)
- EPHB2 (EPH receptor B2)
- VWA7 (von Willebrand factor A domain containing 7)
- TCERG1 (transcription elongation regulator 1)
- FOXC2 (forkhead box C2)
- MAIP1 (matrix AAA peptidase interacting protein 1)
- H4C3 (H4 clustered histone 3)
- PTK2B (protein tyrosine kinase 2 beta)
- GNL3L (G protein nucleolar 3 like)
- INF2 (inverted formin 2)
- HEG1 (heart development protein with EGF like domains 1)
- ADCYAP1 (adenylate cyclase activating polypeptide 1)
- CFLAR (CASP8 and FADD like apoptosis regulator)
- CFH (complement factor H)
- CYP2C9 (cytochrome P450 family 2 subfamily C member 9)
- NR0B1 (nuclear receptor subfamily 0 group B member 1)
- FBXO11 (F-box protein 11)
- ATP2B3 (ATPase plasma membrane Ca2+ transporting 3)
- RINT1 (RAD50 interactor 1)
- CALY (calcyon neuron specific vesicular protein)
- CRBN (cereblon)
- RPS6KA1 (ribosomal protein S6 kinase A1)
- CDK17 (cyclin dependent kinase 17)
- ITFG2 (integrin alpha FG-GAP repeat containing 2)
- ZNF329 (zinc finger protein 329)
- BNIP3L (BCL2 interacting protein 3 like)
- CSF3R (colony stimulating factor 3 receptor)
- ST6GAL1 (ST6 beta-galactoside alpha-2,6-sialyltransferase 1)
- BTF3P11 (basic transcription factor 3 pseudogene 11)
- APOBEC3G (apolipoprotein B mRNA editing enzyme catalytic subunit 3G)
- ANK2 (ankyrin 2)
- RUVBL1 (RuvB like AAA ATPase 1)
- DPM2 (dolichyl-phosphate mannosyltransferase subunit 2, regulatory)
- DSP (desmoplakin)
- AUP1 (AUP1 lipid droplet regulating VLDL assembly factor)
- COLEC12 (collectin subfamily member 12)
- ERLIN1 (ER lipid raft associated 1)
- PKP3 (plakophilin 3)
- PRPF18 (pre-mRNA processing factor 18)
- GNG5 (G protein subunit gamma 5)
- VCL (vinculin)
- ZNF512B (zinc finger protein 512B)
- KCNMA1 (potassium calcium-activated channel subfamily M alpha 1)
- WASHC3 (WASH complex subunit 3)
- BNC2 (basonuclin zinc finger protein 2)
- CCL25 (C-C motif chemokine ligand 25)
- PMM2 (phosphomannomutase 2)
- NR3C1 (nuclear receptor subfamily 3 group C member 1)
- IL13RA1 (interleukin 13 receptor subunit alpha 1)
- MAGOHB (mago homolog B, exon junction complex subunit)
- ODR4 (odr-4 GPCR localization factor homolog)
- SMC1A (structural maintenance of chromosomes 1A)
- APOE (apolipoprotein E)
- GPRASP3 (G protein-coupled receptor associated sorting protein family member 3)
- ABCB4 (ATP binding cassette subfamily B member 4)
- CCL17 (C-C motif chemokine ligand 17)
- ALG12 (ALG12 alpha-1,6-mannosyltransferase)
- NR0B2 (nuclear receptor subfamily 0 group B member 2)
- TJAP1 (tight junction associated protein 1)
- ABR (ABR activator of RhoGEF and GTPase)
- RAD50 (RAD50 double strand break repair protein)
- ING1 (inhibitor of growth family member 1)
- OGFRL1 (opioid growth factor receptor like 1)
- ERG (ETS transcription factor ERG)
- POLD4 (DNA polymerase delta 4, accessory subunit)
- APBA1 (amyloid beta precursor protein binding family A member 1)
- CEBPD (CCAAT enhancer binding protein delta)
- TAF1A (TATA-box binding protein associated factor, RNA polymerase I subunit A)
- COPS7A (COP9 signalosome subunit 7A)
- MAPRE3 (microtubule associated protein RP/EB family member 3)
- FER (FER tyrosine kinase)
- IL17RC (interleukin 17 receptor C)
- ALDH3A2 (aldehyde dehydrogenase 3 family member A2)
- FZD9 (frizzled class receptor 9)
- ASRGL1 (asparaginase and isoaspartyl peptidase 1)
- TGFB2 (transforming growth factor beta 2)
- ERAP1 (endoplasmic reticulum aminopeptidase 1)
- DDX31 (DEAD-box helicase 31)
- CDHR1 (cadherin related family member 1)
- ULK2 (unc-51 like autophagy activating kinase 2)
- IGHM (immunoglobulin heavy constant mu)
- GBE1 (1,4-alpha-glucan branching enzyme 1)
- UTP25 (UTP25 small subunit processome component)
- AURKB (aurora kinase B)
- ACO2 (aconitase 2)
- SYNGR3 (synaptogyrin 3)
- VARS1 (valyl-tRNA synthetase 1)

Down-regulated or lower (84):
CCDC33 RREB1 SMYD3 TNFRSF4 DCPS NEU2 ANAPC5 PSMG1 CTSE SLC35F2 KCND3 ETF1 WSB2 CALM1 PIGH DCP1A CTTN RPA1 NRXN2 SCRN1 CDK10 REEP4 COPE NPAS1 ECEL1
GFI1B HOXA10 ATP6V0E1 CCDC40 DAXX LRP10 BCLAF1 CASQ2 WNT7A WASF3 PLK1 TRAM2 GOLGA4 FXYD3 IPO9 CDK1 OXCT1 NOP14-AS1 DUSP7 CD24 ASTN1 ADK H2AC8 CEP57 ACOX1
SHC1 FZD7 STAT5B KDSR FKBP4 EGFR SOX11 CCL5 TRIM38 ASS1 EBP RADX YRDC ASB1 ELMO1 DPYD HMGCS1 DDR2 RAB31 PTPN1 DHRS2 CLPP APOOL LHCGR CD3E
DUSP3 IRF5 NPEPL1 PRAMEF11 GPLD1 LSR AP1M2 DYRK2 CDKL5

Gene set: CPC008 A375 24H-ncgc00182382-01-10.0
